# CPC001 VCAP 24H-t 98475-10.0

Organism: Homo sapiens
Source: Enrichr library LINCS L1000 Chem Pert
Set type: genes differentially expressed after treatment with a drug or compound
Resource: https://clue.io/

Up-regulated or higher (54):
- MPC2 (mitochondrial pyruvate carrier 2)
- CEP68 (centrosomal protein 68)
- CTF1 (cardiotrophin 1)
- RBM15B (RNA binding motif protein 15B)
- NOTCH1 (notch receptor 1)
- C6orf47 (chromosome 6 open reading frame 47)
- ARHGAP33 (Rho GTPase activating protein 33)
- CDS2 (CDP-diacylglycerol synthase 2)
- MNAT1 (MNAT1 component of CDK activating kinase)
- GOLGA2 (golgin A2)
- IDH2 (isocitrate dehydrogenase (NADP(+)) 2)
- CYP3A43 (cytochrome P450 family 3 subfamily A member 43)
- COL8A2 (collagen type VIII alpha 2 chain)
- GNG5 (G protein subunit gamma 5)
- CLPX (caseinolytic mitochondrial matrix peptidase chaperone subunit X)
- CACYBP (calcyclin binding protein)
- APOE (apolipoprotein E)
- AKT1 (AKT serine/threonine kinase 1)
- CHRDL1 (chordin like 1)
- SNCA (synuclein alpha)
- NQO2 (N-ribosyldihydronicotinamide:quinone dehydrogenase 2)
- ARHGAP28 (Rho GTPase activating protein 28)
- ALDH3A2 (aldehyde dehydrogenase 3 family member A2)
- EIF3G (eukaryotic translation initiation factor 3 subunit G)
- RRP8 (ribosomal RNA processing 8)
- ATP6V0C (ATPase H+ transporting V0 subunit c)
- CREBBP (CREB binding lysine acetyltransferase)
- ATP5PF (ATP synthase peripheral stalk subunit F6)
- CDKN2D (cyclin dependent kinase inhibitor 2D)
- SYNGR3 (synaptogyrin 3)
- CDK2 (cyclin dependent kinase 2)
- STX1A (syntaxin 1A)
- NAXD (NAD(P)HX dehydratase)
- ENSA (endosulfine alpha)
- DNAJC9 (DnaJ heat shock protein family (Hsp40) member C9)
- ADH5 (alcohol dehydrogenase 5 (class III), chi polypeptide)
- JUN (Jun proto-oncogene, AP-1 transcription factor subunit)
- CBLL1 (Cbl proto-oncogene like 1)
- ITGA10 (integrin subunit alpha 10)
- CA12 (carbonic anhydrase 12)
- HBB (hemoglobin subunit beta)
- CCHCR1 (coiled-coil alpha-helical rod protein 1)
- CBFA2T2 (CBFA2/RUNX1 partner transcriptional co-repressor 2)
- BAZ2A (bromodomain adjacent to zinc finger domain 2A)
- ERLIN1 (ER lipid raft associated 1)
- DSG2 (desmoglein 2)
- CLU (clusterin)
- GNB5 (G protein subunit beta 5)
- ABL1 (ABL proto-oncogene 1, non-receptor tyrosine kinase)
- SORBS3 (sorbin and SH3 domain containing 3)
- BAX (BCL2 associated X, apoptosis regulator)
- LMF2 (lipase maturation factor 2)
- CDHR1 (cadherin related family member 1)
- MIA2 (MIA SH3 domain ER export factor 2)

Down-regulated or lower (18):
ABHD5, AEBP1, ANO10, BCAR3, CDC16, CNOT4, EIF4EBP1, ESR1, GUCY1A2, H2AC6, IER3IP1, INTS9, ITIH4, LOC1720, MYO1F, PTPRC, SERPINA6, TRAM2
